# CRCGN009_HEPG2_24H:K04

Organism: Homo sapiens
Source: Harmonizome dataset Carcinogenome Chemical Perturbation Carcinogenicity Signatures
Set type: small molecule perturbation
Association: gene-small molecule perturbation associations by differential expression of gene following small molecule perturbation
Measurement: gene expression by L1000 assay

p-cresidine 4.85 um perturbation at 24 h in HEPG2 (Carcinogenome)

Increased expression (35):
NOTCH1, PPARG, ABCC5, CCDC92, GSTZ1, P4HTM, MEF2C, PRKCD, FCHO1, ZNF589, MELK, HLA-DMA, VGLL4, RRS1, ADGRE5, HLA-DRA, POLE2, TENT4A, CCDC85B, CXCL2, TIAM1, PMM2, CYCS, CYB561, DIPK1A,
NPDC1, AP2M1, DMBT1, CEBPZ, JADE2, IRF8, S100A2, NFIL3, TCEAL2, DNAJA1

Decreased expression (34):
- HSD17B11 (hydroxysteroid 17-beta dehydrogenase 11)
- IARS2 (isoleucyl-tRNA synthetase 2, mitochondrial)
- CD320 (CD320 molecule)
- TM9SF3 (transmembrane 9 superfamily member 3)
- TARBP1 (tRNA guanosine 2 -O-methyltransferase TARBP1)
- PCNA (proliferating cell nuclear antigen)
- KDM3A (lysine demethylase 3A)
- PLK1 (polo like kinase 1)
- DSG2 (desmoglein 2)
- TOR1A (torsin family 1 member A)
- GOLT1B (golgi transport 1B)
- CCNB2 (cyclin B2)
- DUSP6 (dual specificity phosphatase 6)
- FBXL12 (F-box and leucine rich repeat protein 12)
- WASHC4 (WASH complex subunit 4)
- ITFG1 (integrin alpha FG-GAP repeat containing 1)
- UGDH (UDP-glucose 6-dehydrogenase)
- EGF (epidermal growth factor)
- HACD3 (3-hydroxyacyl-CoA dehydratase 3)
- TNFRSF21 (TNF receptor superfamily member 21)
- OXA1L (OXA1L mitochondrial inner membrane insertase)
- TXNDC9 (thioredoxin domain containing 9)
- HEATR1 (HEAT repeat containing 1)
- NFE2L2 (NFE2 like bZIP transcription factor 2)
- CSK (C-terminal Src kinase)
- MACF1 (microtubule actin crosslinking factor 1)
- CHMP4B (charged multivesicular body protein 4B)
- ID2 (inhibitor of DNA binding 2)
- NGRN (neugrin, neurite outgrowth associated)
- NRIP1 (nuclear receptor interacting protein 1)
- TCTN1 (tectonic family member 1)
- MAPK13 (mitogen-activated protein kinase 13)
- ANKRD10 (ankyrin repeat domain 10)
- PINLYP (phospholipase A2 inhibitor and LY6/PLAUR domain containing)
